Organism: Homo sapiens
Source: Harmonizome dataset NIBR DRUG-seq U2OS MoA Box Gene Expression Profiles
Set type: drug perturbation
Association: gene-drug perturbation associations by differential expression of gene following drug perturbation
Measurement: gene expression by RNA-seq

Increased expression (58):
- FAU (FAU ubiquitin like and ribosomal protein S30 fusion)
- RPLP2 (ribosomal protein lateral stalk subunit P2)
- C19orf33 (chromosome 19 open reading frame 33)
- NDUFB7 (NADH:ubiquinone oxidoreductase subunit B7)
- LGALS1 (galectin 1)
- LAMTOR2 (late endosomal/lysosomal adaptor, MAPK and MTOR activator 2)
- RPL36 (ribosomal protein L36)
- RPS10 (ribosomal protein S10)
- UQCR11 (ubiquinol-cytochrome c reductase, complex III subunit XI)
- NAA38 (N-alpha-acetyltransferase 38, NatC auxiliary subunit)
- NDUFB11 (NADH:ubiquinone oxidoreductase subunit B11)
- RPS3 (ribosomal protein S3)
- COX7A2 (cytochrome c oxidase subunit 7A2)
- SSR4 (signal sequence receptor subunit 4)
- NDUFA2 (NADH:ubiquinone oxidoreductase subunit A2)
- COX5B (cytochrome c oxidase subunit 5B)
- NDUFA11 (NADH:ubiquinone oxidoreductase subunit A11)
- RPS16 (ribosomal protein S16)
- RPS9 (ribosomal protein S9)
- RPL13A (ribosomal protein L13a)
- S100A6 (S100 calcium binding protein A6)
- ELOB (elongin B)
- UBC (ubiquitin C)
- MRPL14 (mitochondrial ribosomal protein L14)
- RPL30 (ribosomal protein L30)
- RPS26 (ribosomal protein S26)
- LAMTOR4 (late endosomal/lysosomal adaptor, MAPK and MTOR activator 4)
- RNF181 (ring finger protein 181)
- RPL35 (ribosomal protein L35)
- S100A2 (S100 calcium binding protein A2)
- PFDN5 (prefoldin subunit 5)
- ZNF90 (zinc finger protein 90)
- DDTL (D-dopachrome tautomerase like)
- ATOX1 (antioxidant 1 copper chaperone)
- RPL28 (ribosomal protein L28)
- NDUFB9 (NADH:ubiquinone oxidoreductase subunit B9)
- POLR2L (RNA polymerase II, I and III subunit L)
- GSTO1 (glutathione S-transferase omega 1)
- RPS5 (ribosomal protein S5)
- RPS15 (ribosomal protein S15)
- LSM7 (LSM7 homolog, U6 small nuclear RNA and mRNA degradation associated)
- RPL18A (ribosomal protein L18a)
- RPL18 (ribosomal protein L18)
- PPY (pancreatic polypeptide)
- NDUFAF8 (NADH:ubiquinone oxidoreductase complex assembly factor 8)
- BOLA2B (bolA family member 2B)
- RPS11 (ribosomal protein S11)
- MRPL41 (mitochondrial ribosomal protein L41)
- BLOC1S1 (biogenesis of lysosomal organelles complex 1 subunit 1)
- NDUFB2 (NADH:ubiquinone oxidoreductase subunit B2)
- C12orf57 (chromosome 12 open reading frame 57)
- TRAPPC2L (trafficking protein particle complex subunit 2L)
- RPL7A (ribosomal protein L7a)
- SEC61B (SEC61 translocon subunit beta)
- RPS17 (ribosomal protein S17)
- CHCHD1 (coiled-coil-helix-coiled-coil-helix domain containing 1)
- S100A9 (S100 calcium binding protein A9)
- MT2A (metallothionein 2A)

Decreased expression (15):
- NFKBIA (NFKB inhibitor alpha)
- RBPJ (recombination signal binding protein for immunoglobulin kappa J region)
- LRRC37B (leucine rich repeat containing 37B)
- RXYLT1 (ribitol xylosyltransferase 1)
- COL1A1 (collagen type I alpha 1 chain)
- RCN1 (reticulocalbin 1)
- KPNB1 (karyopherin subunit beta 1)
- WTAP (WT1 associated protein)
- VAMP2 (vesicle associated membrane protein 2)
- RPL11 (ribosomal protein L11)
- HNRNPA2B1 (heterogeneous nuclear ribonucleoprotein A2/B1)
- SAV1 (salvador family WW domain containing protein 1)
- MKS1 (MKS transition zone complex subunit 1)
- MYL6 (myosin light chain 6)
- TOR1B (torsin family 1 member B)

Gene set: AD-45-YB25_1uM
Dose=1uM, Buspirone, 5-HT1A Receptor Agonists;ADRA1B partial agonist targeting ADRA1B, HTR1A (Novartis, 2477)
Link: https://pubchem.ncbi.nlm.nih.gov/compound/2477
